Unravel Ebf1 Pax5 Dhet GSE158661 1
Mus musculus, Enrichr library RNAseq Automatic GEO Signatures Mouse

Study: GSE158661
Set type: genes differentially expressed between conditions of a GEO RNA-seq study

Up-regulated or higher (250):
Usp36, Iars2, Ass1, Rps8, Mybbp1a, Glrx3, Myo15b, Rack1, Ostf1, Trnt1, Ngly1, Rassf2, Colq, Dohh, Ninl, Relt, Metap1d, Shmt2, Mrpl23, Pwp2, Sgf29, Plch1, Igfbp4, Gm15500, Rrp1b,
Nop16, Gmds, Plac8, Slc7a6, Rpf2, Atp1b3, Ttc13, Ipo13, Cmtr2, Wdr43, Ddx21, Nars1, Kars1, Wdr75, Eef1b2, Mzb1, Nle1, Ttll12, Drosha, Tmem97, Cct5, Wdr4, Nme1, Farp1, Mvb12b,
Rcbtb1, Lgmn, Ryr2, C1qbp, Gimap3, Bcap29, Gars1, Ston1, Hint1, Fxyd5, Ttll9, Eif3l, Iars1, Fkbp3, Dyrk4, Dok2, Etv3, Lcp1, Ebna1bp2, Agpat5, Zfp64, Pdcd6, Ralb, Trmt1, Dph1,
Polr3h, Lax1, Ipo11, Tcof1, Slc75a1, GM20390, Pdia3, Slc19a1, Hnf1b, Apex1, Rps6kl1, Rps18, Gdpd5, Dhrs4, Gm10275, Igf2bp3, Hddc2, Tsr1, Zkscan17, Pno1, Tomm5, Sh3bp1, BC049352, Aen, Acaa2,
Hacd3, Il10ra, Srm, Pprc1, Arhgap9, Mrto4, Tifab, Aimp2, Atxn10, Amz1, Rrp15, Cebpz, Gusb, Cpsf1, Tsnax, Dnah17, Pdia6, Rrp9, Ddx18, Ppp5c, Sergef, Nob1, Plxnb2, Trem1, Bsn,
Pnp2, Uxs1, Eif1a, Parvg, Sh2d2a, Eef1d, Lfng, Sgk3, Sos1, Lrrc24, Cyyr1, Rnase12, Psmd14, Adgrg3, Ftsj3, Rrp12, Gpi1, Gimap4, Golm1, Bop1, Pes1, Kyat3, Nme2, Morc2a, Mettl1,
Atp5mc1, Erhrt-ps, Mapkapk3, Vash2, Kcnab2, Myl10, Rps2, Nsun2, Bcat2, Hacd1, Rps12-ps3, Aprt, Steap3, Tmem121, Wdr3, Qrfp, Trmt61a, Pnpo, Nudcd2, Prmt5, Tnfsf11, Rpn2, Clip1, Ergic1, Nip7,
Rpl27, B4galnt1, Socs2, Tmem33, Slc39a6, Rpl5, Heatr3, Ppp1r3b, Rpp25, Utp4, Erap1, Limk1, Dlx1, Nop2, Pdk1, Tomm40, Eng, Pabpc1, Kat2a, Ppm1f, Eno1, Dzip1, Heatr1, Slc39a11, Zc3h7b,
Slc1a4, Akap1, Tbc1d16, Emb, Gm2a, Eif3j2, Ifngr1, Tmem255a, Rpl12, Pum3, Mtap, Pdxk, Nbeal2, Pik3cd, Mob3a, Wdr12, Pglyrp2, Rpsa, Fbl, Slc25a4, Ccdc121rt3, Rpn1, Cish, Idh3a, Prdx1,
Gpatch4, Mecr, Gpr174, Itpr1, Otulinl, Ldha, Ggta1, Ca12, Atic, Siglecf, Lrrc42, Canx, Nhp2, Pnp, Pycr3, Sult6b1, Tbxa2r, Chchd4, Adsl, Rgs3, P4hb, Plcg2, Dr1, Grap2, Fggy

Down-regulated or lower (249):
3425401B19Rik, 6030498E09Rik, Loricrin, Ccr9, Adam11, Adgrl4, Agbl1, Ak8, Alcam, Aldh1l1, Ankrd9, Apba1, Arhgap32, Armcx1, Armcx2, Armcx3, Armcx6, As3mt, Atp1a3, Atp2a1, Atp8a1, Bahcc1, Bhlhe40, Ca1, Cacna2d1,
Cacnb4, Casp4, Ccdc158, Ccdc33, Ccdc9b, Ccl4, Ccm2l, Ccnjl, Cd200, Cd209d, Cd209e, Cd300c, Cd7, Cd83, Cdh1, Cdh5, Cdkn1b, Cep112, Chdh, Chpf, Cldn23, Clec9a, Cnn1, Col5a3, Cox6a2,
Cstpp1, Cyp2r1, Cyp39a1, Dclre1c, Ddr1, Defb47, Dennd5b, Dmrt2, Dnaaf9, Dnajb3, Dnajc7, Dock7, Duxbl1, Egfl6, Egr1, Egr2, Eml5, Enpp6, Ephx1, Erc1, Ets2, Eya1, Fgfr1, Flot2, Fos,
Fosb, Fyb2, Fzd4, Gabrd, Gchfr, Gm12057, Gm12253, Gm42543, Gm43218, Gm7334, Gm8818, Gm8848, Gna11, Gpam, Gpcpd1, Gpr155, Gpr85, Gprasp2, Grm8, Grn, H1f2, H2-K2, H2bc27, Havcr1, Hdac11,
Hdac5, Hoxa5, Hoxa7, Hoxa9, Hoxb4, Hrh1, Hspa1a, Hspb8, Ier3, Ighj1, Ighj2, Ighj3, Ighj4, Ighm, Ighv3-2, Ighv9-2, Igkv1-122, Igkv11-125, Igkv12-40, Igkv14-130, Igkv3-2, Igkv3-4, Igkv6-29, Igkv8-16, Iglc3,
Inpp4a, Irf4, Junb, Kcnq4, Kdm5b, Khdrbs3, Kif19a, Klf5, Klk1, Klk1b27, Klra1, Krt18, Lag3, Lair1, Laptm4b, Ldhb, Lgr5, Lig4, Lmcd1, Lmo4, Lonrf3, Loxhd1, Lrrc9, Ly6k, Macroh2a2,
Maged1, Map10, Mast4, Mbd4, Mcf2l, Meis1, Mkrn3, Mmp10, Mob4, Mpped2, Mturn, Myh13, Myh14, Myzap, Ncoa1, Neil1, Nfkbid, Nfkbie, Niban3, Nphp1, Ntn1, Nuak1, Nynrin, Pacsin1, Paqr5,
Parvb, Pcdhga7, Pcp4l1, Pde9a, Pdia5, Peli2, Pgr, Pir, Plekhh1, Plk2, Plod2, Plxdc2, Ppargc1a, Ppm1h, Ppp1r15a, Ppp1r36, Prdm16, Prss30, Ptger4, Ptprf, Rab6b, Rad51c, Rai2, Rapgefl1, Rbm44,
Rbp1, Reln, Rex2, Rassf4, Zfp36, RP24-560O24.2, Rrm2b, Rsph1, Sdc1, Sh3bgr, Sh3bp4, Shank2, Siglech, Slamf7, Slc30a4, Slc36a4, Slc41a2, Slc44a1, Sntg2, Sort1, Spsb2, St8sia2, Stag3, Sytl4, Tanc2,
Tbc1d8, Tceal8, Tcstv6b, Tmem106b, Tmem221, Tnfaip3, Tob1, Tom1, Trim11, Trp53inp2, Tyrobp, Upb1, Upk1b, Usp51, Vopp1, Wbp2, Wnt10b, Xkrx, Zc3h12c, Zcchc3, Zfp354b, Zfp382, Zfp518b, Zfp583
